Organism: Mus musculus
Source: Enrichr library TF Perturbations Followed by Expression
Set type: genes differentially expressed after knockdown, knockout, mutation or overexpression of the named gene
Resource: http://www.ncbi.nlm.nih.gov/geo/

Up-regulated or higher (234):
Acaa2 Acadm Aco2 Acsl1 Actb Actc1 Actg1 Adam23 ADH1A Adipor2 Agt Alas1 Angptl2 Anxa2 Arf1 Arf5 Arfgap2 Atf4 Atp5f1a Atp5po Atp6v0e2 Atp6v1g1 Banp Basp1 Bgn
Capn6 Cavin2 Cct4 Cct7 Cd24a Cd9 Cebpd Cmpk1 Col1a1 Col1a2 Col4a2 Col6a1 Col6a3 Cox5b Cox6a1 Cox7a2l Cox7c Cpne6 Cpt1a Creb3l1 Cs Cst3 Cyb5a Cyc1 Ddah2
Ddit4 Degs1 Dhrs1 Dnpep Dscaml1 Ech1 Eef1a1 Efs Eif3c Eif3d Eif4a1 Emp1 Ephx2 Etfa F3 Fabp5 Fkbp1b Fkbp5 Foxo4 Fscn1 Fto Fzd2 Cycs Gnas Got2
Gpc1 Gpr12 Gpr137b Gpr50 Gstm1 Gstm3 Gtf2f2 H1f0 H3f3a Hcfc1r1 Hcn3 Hk1 Hlx Hprt1 Hr Hsd11b1 Hsp90ab1 Hspa8 Hspd1 Hspe1 Dap Ier2 Ift88 Igdcc3 Inpp4a
Kcnj9 Kcnk2 Klf10 Krt35 Krt36 Krtap3-1 Lgals1 Lipe Lmna Lpl Lrrc58 Ltbr Lxn Med27 Mgst3 Mrc2 Psap Mthfd2 Mtpn Myadm Mybbp1a Myl12b Naxe Nedd4 Nr4a1
Nrbp1 Nsa2 Nup188 Nutf2 P4hb Pabpc1 Pabpc4 Pcolce Pcp2 Pdhb Pdk4 Pex11a Pfdn6 Phb2 Phldb1 Pigs Pik3r2 Pim3 Plat Plin2 Plin4 Plk2 Plk3 Plp2 Pnpla2
Polm Postn Ppa1 Ppia Ppp2r1b Prdx1 Prdx4 Psat1 Psd Psma3 Psma5 Psmb3 Psmb7 Ptpru Rack1 Rars1 Rbm3 Retn Rgs2 Rnpep Rpl10 Rpl10a Rpl13 Rpl19 Rpl21
Rpl22l1 Rpl23a Rpl27a Rpl28 Rpl3 Rpl37 Rpl5 Rpl6 Rpl7 Rpl7a Rplp0 Rps10 Rps15a Rps2 Rps23 Rps26 Rps27a Rps28 Rps4x Rps5 Rps6 Rps7 Rraga S100a10 S100a11
S1pr3 Selenof Serpinf1 Serpinh1 Spp1 Slc25a1 Slpi Smarcd1 Snrpb Snx9 Sparcl1 Sprr1b Sqstm1 Ssr3 St13 Stat5a Stt3b Thap4 Timm17a Tmsb10 Tsc22d1 Tspo Ttc33 Tuba1b Tuba1c
Txnip Ubb Ubc Ugt1a10 Usp25 Vcan Vwa7 Wdr81 Ybx1

Down-regulated or lower (308):
Rbfox2, Sar1a, Ndufv3, Pnrc1, Grsf1, Igf1r, Ralbp1, Rpl41, Cog6, Aup1, P4ha1, Il13ra1, Jak1, Ahnak, Chd4, Cdc16, Sf3b6, Vmp1, Ptp4a2, Sorbs1, Stim1, Pabpn1, Ap1ar, Pdha1, C12ORF57,
Akt1, Tmem123, Eif1, Rcl1, Zmynd11, Atp5f1e, Agpat5, Osmr, Acat2, Ptms, Nudt4, Tnpo3, Plac8, Col4a1, Txnrd3, Ptpn1, G6pc3, Ptov1, Ghrl, Dlk1, Errfi1, Gsk3a, Rbm42, En1, Id3,
Igfbp6, Bsg, Igf2bp2, Sgpp1, Arglu1, Tmed10, Socs2, Fam3c, Capzb, Srebf1, Lgals3, Lamp1, Rev3l, Pdcd4, Fhdc1, Cdo1, Tagln2, Bud31, Cxcl12, Btg1, Thra, Pcdhga10, Emb, Rbm39, Tex261,
Polr2k, Galnt2, Nisch, Rasa3, Nbl1, Cxcl5, Nap1l1, Rabac1, Aebp1, Hnrnpd, App, Nt5dc2, Wbp1l, Extl3, Nfil3, Tmem165, Slc44a1, Saa2, Cstb, Ptpn12, Mcl1, Capns1, Srsf5, Nfkbia, Prrx2,
Laptm4a, Tpp1, Thop1, Atg12, Pttg1ip, Ugdh, Copb2, Ewsr1, Vkorc1, Ldha, Ifitm3, Srrt, Eif5, Pnp, Ube2i, Sidt2, Hnrnpm, Rpl37a, Id2, Ier3, Dctn1, Zfr, Slc1a4, Ctsl, Igf2,
Prpf6, Npm3, Pisd, Bdnf, Anxa6, Rnf10, Maf1, Egln2, Tsen34, Top1, Sfrp2, Ssrp1, Gas6, Calm1, Ppp1r14b, Polr2j, Gsr, SAA3P, Rhou, Klf5, Socs3, Tspan4, Adh5, Cfl1, Gabarapl1,
Fth1, Slc12a2, Kdm3a, Rbp1, Ndrg1, Lrrc8c, Fbln2, Lbp, Ctsd, Anapc5, Spsb1, Clptm1l, Tmem160, H19, Msrb1, Ptx3, Plpp3, Hsd17b11, Tpi1, Lrp1, Cul4a, Lum, Arhgef25, Fkbp8, Mbtps1,
Nr2f6, Ctsa, Oxct1, Ube2r2, Romo1, Gng10, Hp, Gng12, Pfkl, Prkacb, Brk1, Adarb1, Atp1b3, Cd302, Prss23, Slc6a6, Rab34, Cbx6, Cavin3, Slc6a2, Ets2, Rac1, Pmp22, Hnrnpll, Col5a2,
Rras, Fam162a, Lcn2, Ctsb, Mtch1, Itm2c, Slc3a2, Bmi1, C4a, Pdgfra, Lamp2, Ddx17, Micos10, Mat2a, Ugcg, Dync1h1, Ap3s1, Sparc, Tpt1, Sod2, Arpc1b, Ebp, Sem1, Itpk1, Ehmt2,
Rbx1, MT2A, Sf3b5, Srsf6, Npc2, Scp2, Ctdsp2, Fbl, Rpl39l, Ptgfr, H2az2, Rsrp1, Hint1, Wdr1, Slc25a4, Tnip1, Ap2a2, Cpne3, Sfrp1, Tbc1d1, Tmem14c, S100a6, C3, Rps11, Arl6ip5, Cd63,
H6pd, Rps24, Clk1, Id1, Polr2f, Atg16l1, Pgk1, Hspa5, Pnrc2, Map1lc3b, Rexo2, Tnfrsf1a, Snhg1, Tspan9, Myh9, Pcyox1, Crtap, Il17ra, Idh2, Prdx5, Nucb1, Dnaaf10, Igfbp4, Ptprn, Surf4,
Dcn, Vcp, Rnf149, Ihh, Lmo4, Il1r1, Tle5, Hnrnph1, Cast, Xdh, Ddx21, Phlda1, Srsf2, Hacd3, Dbi, Gas1, Pkm, Ifi27, Atraid, Ywhab, Jund, Ccn4, Ctps1, Lpar1, Top2a,
Trim28, Sphk1, Cnpy2, Dpm3, Mettl9, Junb, Rbm15

Gene set: PPARG OE MOUSE GSE2192 CREEDSID GENE 862
Study: GSE2192
